# CPC013 VCAP 6H-hy-50877-10.0

Organism: Homo sapiens
Source: Enrichr library LINCS L1000 Chem Pert
Set type: genes differentially expressed after treatment with a drug or compound
Resource: https://clue.io/

Up-regulated or higher (22):
- AAGAB (alpha and gamma adaptin binding protein)
- ALG12 (ALG12 alpha-1,6-mannosyltransferase)
- ANKRD10 (ankyrin repeat domain 10)
- APOE (apolipoprotein E)
- ARHGAP28 (Rho GTPase activating protein 28)
- ARMH3 (armadillo like helical domain containing 3)
- BUB1 (BUB1 mitotic checkpoint serine/threonine kinase)
- C5 (complement C5)
- CA12 (carbonic anhydrase 12)
- CDC45 (cell division cycle 45)
- CLCN7 (Cl-/H+ antiporter 7)
- CYP39A1 (cytochrome P450 family 39 subfamily A member 1)
- DBP (D-box binding PAR bZIP transcription factor)
- DNAH3 (dynein axonemal heavy chain 3)
- ETS2 (ETS proto-oncogene 2, transcription factor)
- FAM184A (family with sequence similarity 184 member A)
- GNB5 (G protein subunit beta 5)
- HGF (hepatocyte growth factor)
- LINC00588 (long independently transcribed non-coding RNA 588)
- NAXD (NAD(P)HX dehydratase)
- NOTCH1 (notch receptor 1)
- PKP3 (plakophilin 3)

Down-regulated or lower (17):
HSPG2, TBC1D9, LAG3, DPF2, KCNA6, BIRC3, ELOVL6, HOXB8, LAMA1, NRG1, KCNA2, RREB1, CNOT4, SLC26A1, CASP1, SMYD3, IFNA14
